Organism: Homo sapiens
Source: Enrichr library LINCS L1000 Chem Pert
Set type: genes differentially expressed after treatment with a drug or compound
Resource: https://clue.io/

Up-regulated or higher (103):
ABCA5, ADCYAP1, ALDH1L1, ALPK1, AP2S1, APOE, AQP1, ARL4A, ARMC6, ARPC2, ASMTL, ASPN, ATP2B2, ATXN2L, AZGP1P1, BCL2L13, BIN3-IT1, BTN2A2, CACNA1I, CARD8, CARMIL1, CBX3, CCDC177, CCL18, CDK4,
CEP83, CFH, CFLAR, CHMP6, CLDND1, CLEC10A, CLEC16A, CNOT1, CNOT4, CNPPD1, CREB3L1, DAG1, DDB1, DDB2, DDIT4, DDX28, DNAJB2, DYNC1LI1, DYRK2, EIF3B, ELAVL2, ENTPD4, ERBB3, ESR1, F3,
FAM234B, FOXC2, GDF10, GMPPA, GNL3L, GYS1, HADHA, HLF, HLTF, HNRNPH2, HUS1, IMPG1, IPO7, IQGAP1, ITCH, ITGA2B, ITGA4, JPT2, KRT5, L1CAM, LIG3, LOX, LSM14A, MTERF4, MVB12B,
NOP14-AS1, NOS3, NOX4, NR1H2, NR4A1, NRXN2, NTRK2, OTOF, P4HTM, PPP2R5D, PPP6R1, PRNP, PTMA, PUS7L, SIRT3, SLC25A46, SMC1A, SND1-IT1, TASOR, TATDN2, TMEM59L, TNFRSF11B, TP53, TRIB1, UBE2C,
UBQLN2, VPS26C, WASHC3

Down-regulated or lower (139):
- ABI2 (abl interactor 2)
- ADAM17 (ADAM metallopeptidase domain 17)
- ADAR (adenosine deaminase RNA specific)
- ADH5 (alcohol dehydrogenase 5 (class III), chi polypeptide)
- ADM (adrenomedullin)
- ADRB2 (adrenoceptor beta 2)
- ADRB3 (adrenoceptor beta 3)
- AFF1 (ALF transcription elongation factor 1)
- AGRN (agrin)
- ALDH18A1 (aldehyde dehydrogenase 18 family member A1)
- ALDH6A1 (aldehyde dehydrogenase 6 family member A1)
- AMT (aminomethyltransferase)
- AMZ2 (archaelysin family metallopeptidase 2)
- APC (APC regulator of Wnt signaling pathway)
- APC2 (APC regulator of Wnt signaling pathway 2)
- APOC4 (apolipoprotein C4)
- ARHGAP33 (Rho GTPase activating protein 33)
- ARMCX6 (armadillo repeat containing X-linked 6)
- ASPH (aspartate beta-hydroxylase)
- ATP2A2 (ATPase sarcoplasmic/endoplasmic reticulum Ca2+ transporting 2)
- ATP5MJ (ATP synthase membrane subunit j)
- ATP5PB (ATP synthase peripheral stalk-membrane subunit b)
- ATP8B2 (ATPase phospholipid transporting 8B2)
- ATXN2 (ataxin 2)
- AURKA (aurora kinase A)
- BAD (BCL2 associated agonist of cell death)
- BBS10 (Bardet-Biedl syndrome 10)
- BCR (BCR activator of RhoGEF and GTPase)
- BFAR (bifunctional apoptosis regulator)
- BHLHE40 (basic helix-loop-helix family member e40)
- BIRC2 (baculoviral IAP repeat containing 2)
- BLCAP (BLCAP apoptosis inducing factor)
- BMAL1 (basic helix-loop-helix ARNT like 1)
- BTF3 (basic transcription factor 3)
- BUB1 (BUB1 mitotic checkpoint serine/threonine kinase)
- C2CD2 (C2 calcium dependent domain containing 2)
- CA12 (carbonic anhydrase 12)
- CACNB1 (calcium voltage-gated channel auxiliary subunit beta 1)
- CALM1 (calmodulin 1)
- CAPNS1 (calpain small subunit 1)
- CD33 (CD33 molecule)
- CDH2 (cadherin 2)
- CEP85 (centrosomal protein 85)
- CHMP2B (charged multivesicular body protein 2B)
- CHRNG (cholinergic receptor nicotinic gamma subunit)
- CIAPIN1 (cytokine induced apoptosis inhibitor 1)
- CIZ1 (CDKN1A interacting zinc finger protein 1)
- CLTA (clathrin light chain A)
- CMAHP (cytidine monophospho-N-acetylneuraminic acid hydroxylase, pseudogene)
- COL10A1 (collagen type X alpha 1 chain)
- CR2 (complement C3d receptor 2)
- CTH (cystathionine gamma-lyase)
- CTSE (cathepsin E)
- CUEDC1 (CUE domain containing 1)
- CXCL9 (C-X-C motif chemokine ligand 9)
- DEFB1 (defensin beta 1)
- DEK (DEK proto-oncogene)
- DICER1 (dicer 1, ribonuclease III)
- DLEC1 (DLEC1 cilia and flagella associated protein)
- DSG2 (desmoglein 2)
- DTNB (dystrobrevin beta)
- EIF3M (eukaryotic translation initiation factor 3 subunit M)
- EIF5B (eukaryotic translation initiation factor 5B)
- ELAVL4 (ELAV like RNA binding protein 4)
- FAM53B (family with sequence similarity 53 member B)
- FLJ42627 (uncharacterized LOC645644)
- FOXG1 (forkhead box G1)
- GABRR2 (gamma-aminobutyric acid type A receptor subunit rho2)
- GFAP (glial fibrillary acidic protein)
- GJB5 (gap junction protein beta 5)
- GLP2R (glucagon like peptide 2 receptor)
- GNAT1 (G protein subunit alpha transducin 1)
- GRN (granulin precursor)
- GTPBP4 (GTP binding protein 4)
- H2BC8 (H2B clustered histone 8)
- H4C4 (H4 clustered histone 4)
- HAX1 (HCLS1 associated protein X-1)
- HBB (hemoglobin subunit beta)
- HDAC6 (histone deacetylase 6)
- HOOK1 (hook microtubule tethering protein 1)
- HOXA6 (homeobox A6)
- HPCAL4 (hippocalcin like 4)
- HSPB1 (heat shock protein family B (small) member 1)
- ICAM3 (intercellular adhesion molecule 3)
- IL22RA1 (interleukin 22 receptor subunit alpha 1)
- ITGB3 (integrin subunit beta 3)
- MFNG (MFNG O-fucosylpeptide 3-beta-N-acetylglucosaminyltransferase)
- MFSD1 (major facilitator superfamily domain containing 1)
- MSH6 (mutS homolog 6)
- MTCL1 (microtubule crosslinking factor 1)
- NEU2 (neuraminidase 2)
- NIBAN1 (niban apoptosis regulator 1)
- NOTCH1 (notch receptor 1)
- NPRL2 (NPR2 like, GATOR1 complex subunit)
- NR2F6 (nuclear receptor subfamily 2 group F member 6)
- NTRK2 (neurotrophic receptor tyrosine kinase 2)
- PAK4 (p21 (RAC1) activated kinase 4)
- PDZK1 (PDZ domain containing 1)
- PMPCA (peptidase, mitochondrial processing subunit alpha)
- PNLIPRP2 (pancreatic lipase related protein 2 (gene/pseudogene))
- POLR1HASP (POLR1H antisense, pseudogene)
- POU5F1P4 (POU class 5 homeobox 1 pseudogene 4)
- PPIB (peptidylprolyl isomerase B)
- PRKACA (protein kinase cAMP-activated catalytic subunit alpha)
- PRKAR1B (protein kinase cAMP-dependent type I regulatory subunit beta)
- PSTPIP1 (proline-serine-threonine phosphatase interacting protein 1)
- PTBP2 (polypyrimidine tract binding protein 2)
- PUF60 (poly(U) binding splicing factor 60)
- PYGL (glycogen phosphorylase L)
- RADX (RPA1 related single stranded DNA binding protein, X-linked)
- RARB (retinoic acid receptor beta)
- RRP8 (ribosomal RNA processing 8)
- SEC22B (SEC22 homolog B, vesicle trafficking protein)
- SKIC2 (SKI2 subunit of superkiller complex)
- SMYD3 (SET and MYND domain containing 3)
- SPP1 (secreted phosphoprotein 1)
- ST3GAL6 (ST3 beta-galactoside alpha-2,3-sialyltransferase 6)
- TEF (TEF transcription factor, PAR bZIP family member)
- VENTXP1 (VENT homeobox pseudogene 1)
- WDR83OS (WD repeat domain 83 opposite strand)
- WIPI1 (WD repeat domain, phosphoinositide interacting 1)
- ZNF783 (zinc finger protein 783)
- ZNF787 (zinc finger protein 787)
- ZNF79 (zinc finger protein 79)
- ZNF839 (zinc finger protein 839)
- ZNF84 (zinc finger protein 84)
- ZNF93 (zinc finger protein 93)
- ZNHIT1 (zinc finger HIT-type containing 1)
- ZNHIT2 (zinc finger HIT-type containing 2)
- ZNHIT3 (zinc finger HIT-type containing 3)
- ZNHIT6 (zinc finger HIT-type containing 6)
- ZNRF4 (zinc and ring finger 4)
- ZP2 (zona pellucida glycoprotein 2)
- ZPBP (zona pellucida binding protein)
- ZRSR2 (zinc finger CCCH-type, RNA binding motif and serine/arginine rich 2)
- ZSCAN12 (zinc finger and SCAN domain containing 12)
- ZSCAN16 (zinc finger and SCAN domain containing 16)
- ZYX (zyxin)
- ZZEF1 (zinc finger ZZ-type and EF-hand domain containing 1)

Set: CPC015 ASC 24H-mitomycin c-10.0
